Perturbed factor: ABL1 (DataSet_03_001)
Species: Homo sapiens
Database: KnockTF
Method: differential expression after knockdown or knockout of a transcription factor or cofactor; direction is not given

Most changed genes, in the source's order (500):
BST2, RAI14, APOD, AGR3, FGF13, DIO1, COXFA4L3, ASCL1, PLEKHH1, IFI27, IFI6, FOXI1, NELL2, TOX2, SCIN, CNOT12, NDP, IFI44, L1CAM, PSENEN, TLE2, FREM2, SMAD7, CMPK2, GABBR2,
PSMB8, ISG15, SLC26A2, HCP5, SAMD9, MUC16, NCKAP5, HPDL, MAP4K3, PRKCD, SYBU, ZNF792, NFKBIZ, CALCR, TFF3, SHISA9, UBE2L6, IFITM1, SLC16A2, S100A2, CPLX1, KLHL5, CCDC142, NALF2, ABHD15,
PRKX, PCDHB14, ANXA3, PHGDH, KLK11, CASKIN2, OAS2, ARL15, IFIT2, IFI44L, KBTBD6, MAP3K21, CRISPLD1, OTUD6B, IFIT3, IFI35, SHISA2, GRAMD1C, RAMP3, PSAT1, ATP7B, ZIC2, ACSL1, SULF1, BMPR2,
CEACAM6, SLC1A1, KRTAP4-5, TMEM87B, SLC25A43, RPS11, GYS1, DHRS11, MAP3K12, RPL27A, GHR, ANKRD36B, ASAP1, SEMA5A, SDK1, TEAD3, PTTG1, POLR1G, ZNF526, UPK3A, SDR16C5, KCNE4, IFIT1, LRP8, HAPLN1,
FAR1, H3C8, CBLL1, PUS7, TMEM160, ARID5A, RRAGD, UBP1, DNAJC17, SASH1, KRT23, RNF166, HEATR5A, CALB2, SLC6A14, CDKN2B, PRKAR2B, DNAJB6, CENPM, H3C2, PDP1, PPRC1, FAM184B, ATP6V0A4, CKS1B,
ZNF260, MX1, GCLM, ZNF616, GEMIN5, RBM41, NAP1L2, TRIM16, PM20D2, WNT2B, PGBD5, TTC7B, RBAK, ZNF791, SOX2, SH3BGRL2, HTRA1, GNRHR2, HPS5, GKN2, UBE2T, RPL39L, FZD7, EP300, RAI2,
TMC1, MIGA1, MICALL1, MSMB, FLYWCH2, ZNRF3, ID1, TREML1, TMEM86B, UAP1L1, CCDC78, IGF1R, CDC45, KRT6A, LOC646903, TUBB2A, CYP4F11, PDILT, SLK, FBLL1, SECISBP2L, PDZD8, H2BC11, CHP2, HHATL,
E2F5, BAZ1A, RLN2, TRMT6, TRPM4, RAB11FIP2, ITGAM, TMEM106C, ADAT1, ANKRD33B, AOX2P, RRP15, WASF3, QSER1, PRSS16, SPAG1, EMB, NKAP, KIF18A, CELP, DLGAP5, PSMA3-AS1, LOC644656, UPP1, SACS,
CORO2A, FBRS, MED15, KIF2C, ENPP7, BHMT, PBK, SYTL2, ANO8, MAP7D1, ZNF623, MNS1, POM121C, NEK2, UBLCP1, PSTPIP2, GLCE, OAS1, EAF1, CDR2L, CDKN2AIP, ABL1, MAD2L2, TRIM47, ENTPD1,
CMTM8, NUS1, ZNF682, CKS2, F2RL1, ATP6V1G2, PSMB9, POC1A, NDRG4, KIAA1586, NPHP3, CNNM1, SHPRH, AGR2, ZNF675, FHL1, LOC338963, ABHD14B, AR, PPP1R15B, BBS12, RRS1, MARS2, RPS6KA3, DNM1,
SPATA2, ZNF514, AKR1C3, P2RY4, VANGL1, SKI, ZBTB9, EIF5A, CRTAP, VGF, ASAP2, FAM117A, OASL, TMEM123, OSTM1, PPP4C, IGDCC3, EXOC8, SPATA31G1, MANEAL, KRT19P2, DZIP1L, CENPA, TFF1, PHF12,
TNFRSF21, CARM1, STRN4, FUT5, TEX44, PRDM12, KIFC1, CDC25C, CHST4, TMEM267, PLBD2, NFKB1, SCN1B, LHPP, ALDH1A3, DFFB, ACTL7A, ZYX, SNRNP40, ITM2A, WWC3, NHS, ALDH3B2, ALOX15, MX2,
UBE2C, LGALS14, GCNT3, NAA16, LDHAL6A, ZNF280C, ITGA3, ARHGEF4, MAFB, MYO1D, SLC17A5, STRBP, SERINC1, IRS1, ZNF195, AGL, H2BC6, SGPP2, EAPP, JUP, FAAH2, CEP68, CHIC2, C6orf136, MAST1,
FAIM, GUF1, ARRDC4, TP53INP2, HTR3B, MRPL19, HOMER1, GMCL1, FREY1, CENPW, AFAP1L2, RAD50, OAS3, NUFIP1, SECTM1, NUDT1, LHX5, KCNK12, CAMK2N1, FOXD1, AIF1L, DCAF10, PLAA, H2BC17, ZNF430,
HAND2, CTTNBP2NL, LIMA1, WDR43, MMP16, PAK2, NUSAP1, ZNF782, SPAST, KRT81, FZD2, GABRR2, MICB, LOC286083, NME6, FAM151A, PRR12, ISOC2, RPS6KC1, MGLL, CACNG4, CENPH, RORC, GPR37, ZBTB24,
TSEN2, HES4, FLNA, POLR3F, FBLN7, NAPB, TGFB1, KBTBD7, ZNF879, LRP11, OR51I1, GSX2, LYRM7, CALM1, BIRC5, DYNLL2, KLF10, NPY1R, CERK, SERP1, SRFBP1, RUNDC1, SCARB2, ZNF738, ASNS,
RPL38, IGSF9, SLC25A46, LRRC25, TCTN2, PAQR3, CMYA5, PDP2, MAP3K9, EME1, C3P1, ATG4C, HLA-B, ENTPD3, SH3BP4, H2BC9, ERCC4, PSD4, BIRC6, RFC4, NDRG3, CLIC3, RAVER1, LAMC1, GNMT,
BPTF, PKD2, BEND3, SLC41A2, HBQ1, AGAP1, PSD3, NEIL3, STK39, AMELX, FANCI, CYP4B1, MCOLN2, HSPA4L, RHBDF2, UQCC3, CHUK, CBFA2T3, KICS2, CHRM4, POMZP3, JAK2, NUMB, KDM1B, CAB39L,
LGALS3BP, KRABD2, MEN1, MATR3, CHCT1, FERD3L, SERTAD2, GFPT1, BICD1, MALT1, WIPI1, CCDC106, ZNHIT1, BMP5, REEP4, HECTD3, MRNIP, SNORA21, COL3A1, IPO7, UHMK1, GSPT1, LNPK, IPO4, DDX55,
STEAP3, DISP2, H2AC14, KRT1, ZNF318, PCYOX1, PKIA, SNAI2, NPNT, AKAP11, WDR87, F9, FBXO16, CPPED1, SEC63, CDCA7L, ATP2B4, POP1, C12orf60, LRBA, SKIC3, KDM2B, CD14, COL7A1, SLC38A7
